MGS1234 Murine age9to12wk heart oral dose fatty acid tridocosahexaenoin PPARalphaKO v WT GSE30495
Mus musculus, Enrichr library SysMyo Muscle Gene Sets

Study: GSE30495
Set type: genes differentially expressed in disease samples or models against controls
Resource: http://sys-myo.rhcloud.com/

Down-regulated or lower (155):
Abcd3, Abhd1, Acaa2, Acadm, Acads, Acadvl, Acat1, Acot1, Acot2, Acox1, Acox2, Acsl1, Acta1, Adgrg5, Adra1b, Agpat2, Aldh9a1, Aox1, Apbb1, Apex2, Aplp2, Aqp1, Art4, Baz1a, Bdnf,
Bri3bp, Btbd3, Ca8, Cat, Cbfa2t3, Cdk18, Chkb, Chpt1, Cidea, Cnksr3, Coq3, Cpt2, Creg1, Ctla4, Dbi, Dcp1a, Ddit4l, Decr1, Deptor, Dgat2, Dhrs4, Dock8, Dus2, Ech1, Eci1,
Eci2, Ecm2, Eeig1, Ell2, Elmod3, Ephx2, Etfdh, Fads1, Fah, Fas, Fbp2, Fbxo21, Fgf9, Fkbp10, Fnip1, Gk, Glo1, Gm10638, Gna12, Gpam, Gpat3, Hadh, Hadha, Hadhb, Hey1,
Hmgcs2, Hsd17b11, Hsd17b4, Hsdl2, Hspb6, Iba57, Igkv4-57, Igsf23, Jcad, Josd2, Jun, Kcna5, Klf2, Lama3, Lgals4, Lpcat3, Lrrc39, Mettl28, Mettl9, Mlycd, Mmd, Mme, Mvp, Nfe2l1, Nmb,
Arc, Nrsn2, Nudt9, P3h4, Pank1, Paqr9, Pcdh19, Pdk1, Pex11a, Pfkfb1, Plaat1, Plbd1, Plin5, Ppara, Prrg1, Ptp4a1, Ptpn3, Pxmp4, Rab12, Rab9, Rasgef1b, Reep6, Retsat, Rmc1, Rnf115,
Rttn, S100a10, Saraf, Scarb2, Scn4a, Scn4b, Serpine1, Sh3bgr, Slc22a5, Slc25a20, Slc25a22, Smarca2, Smpd2, Sned1, St8sia6, Stmn2, Stom, Me1, Tesc, Tmed5, Trim7, Tsc22d3, Tshz1, Ttc7, Ube2h,
Ucp3, Vldlr, Vwa8, Zdhhc14, Zranb3
